AC-61-ZY25_10uM
Homo sapiens, Harmonizome dataset NIBR DRUG-seq U2OS MoA Box Gene Expression Profiles

Dose=10uM, EP (PGE2) Receptor Antagonists;EP (PGE1) Receptor Antagonists;EP (PGE2) Receptor Antagonists;EP (PGE1) Receptor Antagonists (Novartis)

Set type: drug perturbation
Association: gene-drug perturbation associations by differential expression of gene following drug perturbation
Measurement: gene expression by RNA-seq

Increased expression (1):
RRM2
